# LJP007 HA1E 24H-INK-128-3.33

Organism: Homo sapiens
Source: Enrichr library LINCS L1000 Chem Pert
Set type: genes differentially expressed after treatment with a drug or compound
Resource: https://clue.io/

Up-regulated or higher (80):
WEE1, AMDHD2, GLOD4, DUSP5, HDAC6, ALDH6A1, ANK3, HMGA2, LAMP1, PCBP2, ABCA1, TRIB2, MMP11, TPP1, NR1D2, SLC25A6, LRPPRC, ITPR3, DYNC1H1, SQSTM1, VGLL4, SLC6A15, MGAT4B, HMGA1, VAT1,
ATP9A, CRIP1, CIRBP, CAMLG, N4BP2L1, KRT7, PTCH1, WDR19, HLA-DPA1, ATP5MC2, CEMIP, IQGAP1, CD55, ETHE1, PLPP2, FBLN1, CYFIP2, AHNAK2, PHYH, VCAN, SYNE2, FOXN3, RPS6KA5, TBC1D15, WDR13,
HERC5, WDR45, NOP53, HAUS4, RPS27L, LETMD1, RPS11, EIF4B, IMPDH2, NR1H2, CYBRD1, GPX4, GDF15, CPT1A, PNKP, PSCA, MAN1C1, ATP6V0E2, GPNMB, CLGN, MACF1, LIG1, IRS2, CYTH1, MTA1,
PAN2, TRIP6, TIMM9, CDKN1A, HOXA5

Down-regulated or lower (144):
AOC1, FKBP14, SERPING1, NAT1, VDAC1, MYCBP, GTF2A2, NUP58, DMTF1, PDIA6, EGLN3, TNC, AQP1, PHGDH, KANK1, SQLE, P4HB, ARMCX3, CADM1, CYP51A1, DDIT4, MALL, SPAG4, JMJD6, HSPB8,
PPIC, PGM1, RNASE1, ARPC2, ENO1, NME1, SLC16A3, TAGLN2, MAN1A1, HGD, RDH11, SKP2, INSIG1, ANP32A, CXCL14, CXCL1, GRB10, KDELR3, KRT23, LYZ, PELI1, TMED9, GRB2, AK4, PDIA3,
RAB25, TCTN1, DBI, DNAJB1, FABP7, KRT14, TUBA4A, TENT5A, FAM162A, CST3, S100A9, VPS28, NEDD9, LRRC59, ATP2B4, PLOD2, SEL1L3, EIF4G1, PGK1, XBP1, NRN1, EMP2, CTSZ, CRLF1, COL5A2,
MIR22HG, BNIP3, PDAP1, KLF10, TMEM47, CXCL8, PON2, HSP90B1, G0S2, MBNL1, CRYAB, CXCL9, TSPAN13, GSTM3, CORO1A, TWF1, RRP12, CCL2, KRT10, IGFBP3, IGFBP2, SCD, GLUL, P4HA1, NDRG1,
DHCR24, PLTP, PKM, JUN, TXNIP, CX3CR1, TPM1, AIF1, HSPA5, LOXL1, MLLT11, FASTKD5, ALOX5AP, MMP9, ARHGDIB, CPE, PHLDA2, KLK11, CCL20, PNP, APOD, ABAT, MSMO1, SC5D, PYCR1,
TFF3, PPP1R3C, PTGDS, HMGCS1, DHCR7, KDELR2, MICAL2, LSM1, ACAT2, PGAM1, S100A8, ALDH18A1, P4HA2, NAV3, CXCL10, IDI1, GYS1, CALU, EGLN1
